Gene list: Sildenafil_SW 900
Species: Homo sapiens
Database: Harmonizome dataset Tahoe Therapeutics Tahoe 100M Perturbation Atlas
Description: Sildenafil perturbation in SW 900 cell line (Tahoe Therapeutics)
Set type: drug perturbation
Association: gene-drug perturbation associations by differential expression of gene following drug perturbation
Measurement: gene expression by RNA-seq

Increased expression (100):
FNDC3B NAMPT GBE1 TRIO NPM1 PTK2 PRRC2C HIF1A CENPF CD109 GOLGA4 DST AHR SMAD3 FAM13A MCTP2 VIM FTH1 OGA GAPDH ITGA2 EYA1 P4HA1 ELL2 ZNF292
NRIP1 ASPH PRELID2 MKI67 RNF145 SMYD3 FNBP1 HELZ RICTOR AFDN SUCO RB1CC1 GPRC5A KMT2E PPFIBP1 MAP4K4 POLR2A PTPN14 DOCK5 RBPJ SPTBN1 LUC7L3 EPS8 UBR5 MATR3
FHIP1A MBNL1 ETV6 TBC1D22A PLOD2 VEGFC YME1L1 TXNRD1 ANKRD28 RUNX1 EZR JMJD1C LRBA MACF1 SLTM NAV2 RPS6 PABPC1 ITGA1 RTN4 HSP90AB1 COG5 TPM3 YWHAZ ESYT2
HIVEP2 TXNIP MYH9 CD44 TPR HNRNPA2B1 GPC6 DHX15 MGAT5 MAP3K5 TFG DCBLD2 DIAPH3 TOP2A ARHGEF12 ANLN SHB DHX9 GALNT2 RBM39 ZNF638 ATP2B1 AGAP1 ANO6 IRAK3

Decreased expression (100):
- CYP1B1 (cytochrome P450 family 1 subfamily B member 1)
- NRG1 (neuregulin 1)
- PTGS2 (prostaglandin-endoperoxide synthase 2)
- FN1 (fibronectin 1)
- TMSB10 (thymosin beta 10)
- HLA-B (major histocompatibility complex, class I, B)
- VCL (vinculin)
- HSPA5 (heat shock protein family A (Hsp70) member 5)
- INTS6 (integrator complex subunit 6)
- HMGA2 (high mobility group AT-hook 2)
- TPT1 (tumor protein, translationally-controlled 1)
- PALLD (palladin, cytoskeletal associated protein)
- AEBP2 (AE binding protein 2)
- SOX4 (SRY-box transcription factor 4)
- FTL (ferritin light chain)
- SQSTM1 (sequestosome 1)
- PDLIM5 (PDZ and LIM domain 5)
- B2M (beta-2-microglobulin)
- ZFP36L1 (ZFP36 like 1 zinc finger CCCH-type)
- IFI27 (interferon alpha inducible protein 27)
- SLC5A3 (solute carrier family 5 member 3)
- PLCB1 (phospholipase C beta 1)
- SCD (stearoyl-CoA desaturase)
- EGR1 (early growth response 1)
- ACTG1 (actin gamma 1)
- NTN4 (netrin 4)
- RAI14 (retinoic acid induced 14)
- CANX (calnexin)
- LOC102724023 (glutamine amidotransferase class 1 domain containing 3B)
- GFPT1 (glutamine--fructose-6-phosphate transaminase 1)
- HLA-A (major histocompatibility complex, class I, A)
- TFPI2 (tissue factor pathway inhibitor 2)
- TMSB4X (thymosin beta 4 X-linked)
- S100A6 (S100 calcium binding protein A6)
- WSB1 (WD repeat and SOCS box containing 1)
- RABGEF1 (RAB guanine nucleotide exchange factor 1)
- SERPINE2 (serpin family E member 2)
- RPL31 (ribosomal protein L31)
- AHRR (aryl hydrocarbon receptor repressor)
- ZNF217 (zinc finger protein 217)
- BICD1 (BICD cargo adaptor 1)
- TGFB1 (transforming growth factor beta 1)
- SLC38A2 (solute carrier family 38 member 2)
- GNAS (GNAS complex locus)
- IGFBP3 (insulin like growth factor binding protein 3)
- MMP13 (matrix metallopeptidase 13)
- LRRC23 (leucine rich repeat containing 23)
- SPDYA (speedy/RINGO cell cycle regulator family member A)
- TENM4 (teneurin transmembrane protein 4)
- RAB7A (RAB7A, member RAS oncogene family)
- UGDH (UDP-glucose 6-dehydrogenase)
- IFI6 (interferon alpha inducible protein 6)
- CRK (CRK proto-oncogene, adaptor protein)
- DUSP6 (dual specificity phosphatase 6)
- EIF4G3 (eukaryotic translation initiation factor 4 gamma 3)
- STC2 (stanniocalcin 2)
- CCDC138 (coiled-coil domain containing 138)
- GNB1 (G protein subunit beta 1)
- ATP1B1 (ATPase Na+/K+ transporting subunit beta 1)
- GLCCI1 (glucocorticoid induced 1)
- SLC35F3 (solute carrier family 35 member F3)
- EIF1 (eukaryotic translation initiation factor 1)
- DNAH5 (dynein axonemal heavy chain 5)
- CD63 (CD63 molecule)
- BASP1 (brain abundant membrane attached signal protein 1)
- CDH11 (cadherin 11)
- CP (ceruloplasmin)
- ACOXL (acyl-CoA oxidase like)
- PPARA (peroxisome proliferator activated receptor alpha)
- EPAS1 (endothelial PAS domain protein 1)
- IL6 (interleukin 6)
- EFCAB13 (EF-hand calcium binding domain 13)
- PTMA (prothymosin alpha)
- BMERB1 (bMERB domain containing 1)
- LARP1B (La ribonucleoprotein 1B)
- LY6E (lymphocyte antigen 6 family member E)
- LAMB3 (laminin subunit beta 3)
- CADM2 (cell adhesion molecule 2)
- RAB10 (RAB10, member RAS oncogene family)
- TSHZ2 (teashirt zinc finger homeobox 2)
- RBM47 (RNA binding motif protein 47)
- GUCY1A2 (guanylate cyclase 1 soluble subunit alpha 2)
- MT2A (metallothionein 2A)
- ZNFX1 (zinc finger NFX1-type containing 1)
- MORF4L2 (mortality factor 4 like 2)
- CTSD (cathepsin D)
- RNF220 (ring finger protein 220)
- JUN (Jun proto-oncogene, AP-1 transcription factor subunit)
- FAM20C (FAM20C golgi associated secretory pathway kinase)
- TMEM178B (transmembrane protein 178B)
- POU2F2 (POU class 2 homeobox 2)
- WNK1 (WNK lysine deficient protein kinase 1)
- RPL35A (ribosomal protein L35a)
- PTPRG (protein tyrosine phosphatase receptor type G)
- OSBPL8 (oxysterol binding protein like 8)
- RTN3 (reticulon 3)
- RSU1 (Ras suppressor protein 1)
- UBAP2 (ubiquitin associated protein 2)
- RPS28 (ribosomal protein S28)
- RPL23 (ribosomal protein L23)
